Organism: Homo sapiens
Source: Enrichr library LINCS L1000 Chem Pert
Set type: genes differentially expressed after treatment with a drug or compound
Resource: https://clue.io/

Up-regulated or higher (29):
- ABCC6 (ATP binding cassette subfamily C member 6)
- AMDHD2 (amidohydrolase domain containing 2)
- AMZ2 (archaelysin family metallopeptidase 2)
- ARRB2 (arrestin beta 2)
- ASAP2 (ArfGAP with SH3 domain, ankyrin repeat and PH domain 2)
- BCL7B (BAF chromatin remodeling complex subunit BCL7B)
- CCKAR (cholecystokinin A receptor)
- CDHR1 (cadherin related family member 1)
- CEBPD (CCAAT enhancer binding protein delta)
- CHRNG (cholinergic receptor nicotinic gamma subunit)
- CRBN (cereblon)
- CREB1 (cAMP responsive element binding protein 1)
- CYP2E1 (cytochrome P450 family 2 subfamily E member 1)
- DKFZP434A062 (uncharacterized LOC26102)
- DNAH9 (dynein axonemal heavy chain 9)
- EFNA3 (ephrin A3)
- ERLIN1 (ER lipid raft associated 1)
- GDI2 (GDP dissociation inhibitor 2)
- HEMK1 (HemK methyltransferase 1, mitochondrial release factors N(5)-glutamine)
- JPT2 (Jupiter microtubule associated homolog 2)
- MISP (mitotic spindle positioning)
- PAIP1 (poly(A) binding protein interacting protein 1)
- PROS1 (protein S)
- RFX1 (regulatory factor X1)
- ST6GAL1 (ST6 beta-galactoside alpha-2,6-sialyltransferase 1)
- STK10 (serine/threonine kinase 10)
- TBKBP1 (TBK1 binding protein 1)
- WIPF2 (WAS/WASL interacting protein family member 2)
- XBP1 (X-box binding protein 1)

Down-regulated or lower (39):
AAMP, AANAT, AKR1C3, ARHGAP33, ARHGEF7, ARID4A, ARID4B, ASCL1, ATP5PO, ATP6V0E1, AURKA, BCAR3, BMP3, BRD3OS, CDC14A, CHMP3, CLEC7A, CNOT8, CTBP2, EHD2, EID1, EIF3H, EIF5A, GAPDH, GATA3,
GNG5, HBB, IFI16, IL12A, ITCH, LHX1, NOX1, NR4A3, NRF1, PDE4DIP, PHC1, RIPOR1, TCF12, TIPARP

Gene list: CPC002 HCC515 24H-gtp 14564-10.0
